Organism: Homo sapiens
Source: Harmonizome dataset LINCS L1000 CMAP Signatures of Differentially Expressed Genes for Small Molecules
Set type: small molecule perturbation
Association: gene-small molecule associations by differential expression of gene following small molecule perturbation
Measurement: gene expression by L1000 assay

Increased expression (64):
NNMT, PLOD2, JUNB, ATG101, IGL, S100A2, BACE2, PDGFA, PPP1R15A, LDLR, TNIP1, CD58, CXCL13, LOX, IGHM, CGRRF1, CELF2, IGKV3-20, BAG3, PRR7, RGS2, SOD2, FOSL1, EPHA2, SAT1,
KRT6B, KRT6A, HMOX1, AIM2, SERPINE1, ISG20, IGLJ3, CXCL8, GADD45B, AQP3, BCL6, 1060P11.3, HMGCS1, IGKV4-1, IGKV1-5, HSPA1A, KLF4, TNFSF10, PHLDA2, PTX3, PLK2, ABHD4, BTG1, CD55, HSPA6,
UGCG, DNAJB9, UBE2S, IFRD1, RALGDS, IDS, KLF6, SFN, IGHMBP2, ZMYM2, HACD1, SOX4, PFKP, CHIC2

Decreased expression (86):
ABAT, ACTA2, ADD3, ADIRF, AGT, AHCY, AHSG, ALCAM, ANXA4, APOC3, APOH, APOLD1, ARHGDIB, BRCA1, C2CD5, CA2, CALD1, CAST, CD24, CD93, CDH1, COL1A2, COL3A1, DCPH1, DHRS2,
DKK3, DMD, DPYSL2, EDNRA, FBXO21, FGA, FGFR3, FHL1, FKBP1B, FOLR1, FSTL1, GATM, ID4, INPP5A, IQGAP1, ISYNA1, ITGA6, ITIH2, KCTD12, LAMB1, LEFTY1, LGR4, LSM6, LUC7L3, MARCKS,
MMD, MSN, MXRA5, MYOF, NDN, NDRG3, PCP4, PDE4A, PEG3, PLPP3, PNMA8A, PODXL, POLG2, PROM1, PTCH1, RGS5, SERINC5, SERPINA5, SERPINA6, SLC2A10, SLC5A6, SMARCA1, SOSTDC1, SPARC, SPARCL1,
STXBP2, TF, TMEM204, TMEM97, TNS1, TOX3, TRAP1, TSPAN12, UGT2B28, VAT1, VWF

Gene list: BRD-K72895815_-666_HEPG2_6.0_h_10.0_um
